Clotrimazole_MIA PaCa-2
Homo sapiens, Harmonizome dataset Tahoe Therapeutics Tahoe 100M Perturbation Atlas

Clotrimazole perturbation in MIA PaCa-2 cell line (Tahoe Therapeutics)

Set type: drug perturbation
Association: gene-drug perturbation associations by differential expression of gene following drug perturbation
Measurement: gene expression by RNA-seq

Increased expression (100):
TMSB4X, RASSF8, TP63, ARHGAP5, SEMA3A, SLC4A7, SLC38A2, WWTR1, B2M, CAPRIN2, HSP90AB1, RPS12, KTN1, IMMP2L, PTPN12, NFAT5, HLA-B, SMURF2, PSD3, VIM, RPL26, EHBP1, BCAR3, RPS3, NPAS2,
TPT1, TRIP12, RPL37A, SRGAP1, TFPI, PLEKHA4, MACF1, AKAP12, FNIP1, IFI6, KPNA4, TMEM41B, RPL12, DLG1, NR2F1, TOP1, ENO2, IL1RAPL1, GPBP1, TSC22D1, SET, JMJD1C, BIRC3, ADAM10, AKAP9,
UACA, ARIH1, PLK2, RPL36, RAB27B, RPS17, CHD1, CSNK1A1, NPM1, SPAG9, RPS21, CXCL8, PDCD5, SERPINA3, TM4SF1, ANKRD11, ZNF644, GCC2, BRAF, ITSN1, FMNL2, NFE2L2, FNDC3B, MINDY2, WRN,
IGF2BP2, NAP1L1, RABGAP1L, RPS27A, EIF2AK2, ATF6, CDK6, VMP1, SDCCAG8, PRRC2C, CUL3, TXNRD1, GOLGA4, NFKBIA, MIB1, ANKRD17, RPS23, RFFL, ADGRG6, SMURF1, FTH1, RTN4, DSCAM, GPAT3, SETX

Decreased expression (100):
- MT2A (metallothionein 2A)
- LOC112694756 (uncharaterized LOC112694756)
- HSP90AA1 (heat shock protein 90 alpha family class A member 1)
- CADM2 (cell adhesion molecule 2)
- GPRC5A (G protein-coupled receptor class C group 5 member A)
- ERO1A (endoplasmic reticulum oxidoreductase 1 alpha)
- RNF213 (ring finger protein 213)
- TNS3 (tensin 3)
- FTL (ferritin light chain)
- SERPINE1 (serpin family E member 1)
- AGAP1 (ArfGAP with GTPase domain, ankyrin repeat and PH domain 1)
- GBE1 (1,4-alpha-glucan branching enzyme 1)
- TNFRSF10D (TNF receptor superfamily member 10d)
- PGK1 (phosphoglycerate kinase 1)
- ANGPTL4 (angiopoietin like 4)
- MT1X (metallothionein 1X)
- NEK10 (NIMA related kinase 10)
- RPL23 (ribosomal protein L23)
- ZNF217 (zinc finger protein 217)
- RPL35A (ribosomal protein L35a)
- ZMYND8 (zinc finger MYND-type containing 8)
- P4HB (prolyl 4-hydroxylase subunit beta)
- RPLP1 (ribosomal protein lateral stalk subunit P1)
- POTEF (POTE ankyrin domain family member F)
- PFKP (phosphofructokinase, platelet)
- ZDHHC14 (zDHHC palmitoyltransferase 14)
- ACTG1 (actin gamma 1)
- PRKRIP1 (PRKR interacting protein 1)
- LOXL2 (lysyl oxidase like 2)
- DIP2C (DIP2 acetate--CoA ligase C (putative))
- HELZ2 (helicase with zinc finger 2)
- IFITM1 (interferon induced transmembrane protein 1)
- JUN (Jun proto-oncogene, AP-1 transcription factor subunit)
- DOCK11 (dedicator of cytokinesis 11)
- EMP1 (epithelial membrane protein 1)
- SLC16A3 (solute carrier family 16 member 3)
- SLC25A37 (solute carrier family 25 member 37)
- EIF4A1 (eukaryotic translation initiation factor 4A1)
- ZNF292 (zinc finger protein 292)
- CANX (calnexin)
- HMGB1 (high mobility group box 1)
- BABAM2 (BRISC and BRCA1 A complex member 2)
- DDX60L (DExD/H-box 60 like)
- NEDD4L (NEDD4 like E3 ubiquitin protein ligase)
- CD44 (CD44 molecule (IN blood group))
- HSPD1 (heat shock protein family D (Hsp60) member 1)
- GNPDA1 (glucosamine-6-phosphate deaminase 1)
- PKM (pyruvate kinase M1/2)
- RAI1 (retinoic acid induced 1)
- RAD51B (RAD51 paralog B)
- PRELID2 (PRELI domain containing 2)
- NT5E (5'-nucleotidase ecto)
- POLR2A (RNA polymerase II subunit A)
- RPL5 (ribosomal protein L5)
- ABCA1 (ATP binding cassette subfamily A member 1)
- NDRG1 (N-myc downstream regulated 1)
- HSPG2 (heparan sulfate proteoglycan 2)
- PTPRJ (protein tyrosine phosphatase receptor type J)
- LMAN1 (lectin, mannose binding 1)
- ATP2B4 (ATPase plasma membrane Ca2+ transporting 4)
- PABPC1 (poly(A) binding protein cytoplasmic 1)
- PARP14 (poly(ADP-ribose) polymerase family member 14)
- LGALS1 (galectin 1)
- PYGL (glycogen phosphorylase L)
- ZMIZ1 (zinc finger MIZ-type containing 1)
- EEF2 (eukaryotic translation elongation factor 2)
- TBC1D9B (TBC1 domain family member 9B)
- VAV2 (vav guanine nucleotide exchange factor 2)
- FAM222B (family with sequence similarity 222 member B)
- PRDX1 (peroxiredoxin 1)
- RREB1 (ras responsive element binding protein 1)
- MYOF (myoferlin)
- IGF1R (insulin like growth factor 1 receptor)
- MBNL2 (muscleblind like splicing regulator 2)
- HMGA1 (high mobility group AT-hook 1)
- EGFR (epidermal growth factor receptor)
- WSB1 (WD repeat and SOCS box containing 1)
- NUCKS1 (nuclear casein kinase and cyclin dependent kinase substrate 1)
- ACAP2 (ArfGAP with coiled-coil, ankyrin repeat and PH domains 2)
- DOCK1 (dedicator of cytokinesis 1)
- GNAS (GNAS complex locus)
- OAS2 (2'-5'-oligoadenylate synthetase 2)
- GARS1 (glycyl-tRNA synthetase 1)
- SPDYA (speedy/RINGO cell cycle regulator family member A)
- ECE1 (endothelin converting enzyme 1)
- SHC1 (SHC adaptor protein 1)
- WARS1 (tryptophanyl-tRNA synthetase 1)
- APOL6 (apolipoprotein L6)
- EIF1 (eukaryotic translation initiation factor 1)
- RLF (RLF zinc finger)
- FOXN3 (forkhead box N3)
- PTK2 (protein tyrosine kinase 2)
- TFDP2 (transcription factor Dp-2)
- UBE4B (ubiquitination factor E4B)
- ESYT2 (extended synaptotagmin 2)
- PTTG1IP (PTTG1 interacting protein)
- TNFAIP2 (TNF alpha induced protein 2)
- MARK3 (microtubule affinity regulating kinase 3)
- TNFRSF6B (TNF receptor superfamily member 6b)
- RPL7 (ribosomal protein L7)
